# CPC014 PC3 6H-BRD-K04923131-10.0

Organism: Homo sapiens
Source: Enrichr library LINCS L1000 Chem Pert
Set type: genes differentially expressed after treatment with a drug or compound
Resource: https://clue.io/

Up-regulated or higher (39):
FBXL12, DNAH9, SMYD3, FLT1, AP2S1, TRIM13, NOS3, CDH3, NPHS1, STX1A, DCAF10, GRID2, CTBP2, CEP76, CDHR1, PAX4, SLC27A3, MNAT1, CYP2W1, SNCA, DOCK6, SPATA6, C2CD5, BNIP3L, ASRGL1,
PRKCI, ADH5, ATP6V1E1, FBXO9, HTR5A, TEX10, BTF3P11, ANP32A, PPM1G, SPAG7, ADCK2, UBE2C, GNAT1, ZKSCAN4

Down-regulated or lower (46):
ACTB AICDA AKR1C1 ALOX5AP ANGPTL2 ANKRA2 ARHGAP25 ARID3B ATP6V0C ATP6V0E1 BABAM2 BBS4 BPESC1 CACNB1 CD7 CDC16 CDKN2D CDT1 COL10A1 COL5A1 CPNE6 CPOX EPHA3 FDFT1 HSPH1
LGI1 LHCGR LHX2 LINC00574 MELK MTERF3 MYDGF OR2W1 OSGIN1 PHGDH PRG4 PSMA7 RAB11FIP2 RAC2 SKIC2 SMNDC1 STAT5B TWF2 WASF3 YJU2 ZNF586
